Organism: Homo sapiens
Source: Harmonizome dataset CMAP Signatures of Differentially Expressed Genes for Small Molecules
Set type: small molecule perturbation
Association: gene-small molecule associations by differential expression of gene following small molecule perturbation
Measurement: gene expression by microarray

Increased expression (100):
ABAT ABCG1 ABTB2 AGTR1 ANGPTL4 AQP3 ARG2 ARHGAP26 ASAP3 ASMTL AVPI1 BAIAP2 BAMBI BCL6 BMAL1 BMP4 BRINP2 CA5B CCL20 CCN2 CDC42EP3 CDKN1A CITED1 CLBA1 COL21A1
CORO1A CRISPLD2 CRYBG2 CYP46A1 DENND3 DLX5 DPF1 DPYSL4 DUSP1 EFNA3 EGR2 ELF3 ENPP2 ESRRG FABP4 FOS H1-10 HERPUD1 HOXA1 ID2 IRF6 IRS2 KCNJ2 LINC00312 LIPG
LMCD1 MAK MAN1C1 MAST3 MERTK MMP1 MMP10 MMP13 NEAT1 NEDD9 NFKBIE NHERF1 NR4A2 PCDH17 PCDH9 PDE4DIP PDGFRA PELI2 PLSCR4 PRKAR2B PSMB9 PTGER4 RAB11FIP1 RAI2 RGL1
RGS17 RGS4 RHOB RND1 RNF24 SERPINI1 SLC30A3 SORBS1 SRGAP3 ST3GAL5 STARD5 STC1 STOM STON1 SYNE3 SYT1 SYT11 TNFSF9 TNIK TRIM36 TUBB2B TUFT1 USP2 USP53 VWA5A

Decreased expression (100):
NRSN2, METTL1, PARP16, NLRX1, NRIP1, SRSF4, CLCF1, HAS2, THAP1, NUP62, MTPAP, COIL, CTCF, MACROH2A2, ANP32A-IT1, DEPDC1, TENM4, ERMAP, HYMAI, NDP, SIM2, BOLA1, WARS2, TRIM13, PPAN,
KEAP1, ZNF562, CASD1, PARP2, TBX3, CYP20A1, RIN2, ZNF76, BCAR3, THRAP3, EOGT, CBR3, ADGRG6, INTS14, PTK6, PPP4R3B, INHBB, SH2D4A, STBD1, LIF, UBTF, ZNF692, NOD1, NME6, TRPM2,
SCAF8, ATF1, HOXA4, DCLRE1A, LMNB1, ZNHIT2, GUCY1A1, APOL6, COA7, ZNF16, SETD1B, TMEM254, OPA3, FJX1, ZNF33B, YJU2, ZBED1, ARSJ, TUBGCP3, PLK1, CPEB1, RPRD2, NMI, FOSL1, HMGA2,
KAT6B, GABPA, ADNP, LPAR1, MEPCE, SMPDL3A, TRIM16, RBM23, MSL1, METTL4, ARHGEF5, TNFRSF12A, GBX2, FOXA1, PLAU, INPP5E, LUC7L2, VEGFC, UBXN8, HIRIP3, ACVR2B, ANKFY1, PRICKLE3, ZC3H4, CUL1

Gene set: trichostatin A-4072
